CPC008 HT29 6H-mls-0437633.0003-10.0
Homo sapiens, Enrichr library LINCS L1000 Chem Pert

Set type: genes differentially expressed after treatment with a drug or compound
Resource: https://clue.io/

Up-regulated or higher (22):
- SPDL1 (spindle apparatus coiled-coil protein 1)
- HDGFL3 (HDGF like 3)
- HSPA13 (heat shock protein family A (Hsp70) member 13)
- CRB1 (crumbs cell polarity complex component 1)
- AKT3 (AKT serine/threonine kinase 3)
- BNC2 (basonuclin zinc finger protein 2)
- CDC40 (cell division cycle 40)
- DUSP7 (dual specificity phosphatase 7)
- HEBP1 (heme binding protein 1)
- CD320 (CD320 molecule)
- DYNLT3 (dynein light chain Tctex-type 3)
- CASP1 (caspase 1)
- PLEKHH3 (pleckstrin homology, MyTH4 and FERM domain containing H3)
- GLO1 (glyoxalase I)
- DPT (dermatopontin)
- STK39 (serine/threonine kinase 39)
- LOC440434
- CCKBR (cholecystokinin B receptor)
- GRTP1 (growth hormone regulated TBC protein 1)
- GNL3L (G protein nucleolar 3 like)
- ABHD4 (abhydrolase domain containing 4, N-acyl phospholipase B)
- AMPH (amphiphysin)

Down-regulated or lower (24):
- AFF1 (ALF transcription elongation factor 1)
- ALOX5AP (arachidonate 5-lipoxygenase activating protein)
- AMDHD2 (amidohydrolase domain containing 2)
- ARHGEF18 (Rho/Rac guanine nucleotide exchange factor 18)
- BBIP1 (BBSome interacting protein 1)
- BEX4 (brain expressed X-linked 4)
- CALCRL (calcitonin receptor like receptor)
- CFLAR (CASP8 and FADD like apoptosis regulator)
- CXCR1 (C-X-C motif chemokine receptor 1)
- CXCR5 (C-X-C motif chemokine receptor 5)
- DDX18 (DEAD-box helicase 18)
- DLEC1 (DLEC1 cilia and flagella associated protein)
- DR1 (down-regulator of transcription 1)
- HBS1L (HBS1 like translational GTPase)
- IL17RC (interleukin 17 receptor C)
- ITGA5 (integrin subunit alpha 5)
- ITGA6 (integrin subunit alpha 6)
- LGI1 (leucine rich glioma inactivated 1)
- MTCL1 (microtubule crosslinking factor 1)
- NOS3 (nitric oxide synthase 3)
- OR10J1 (olfactory receptor family 10 subfamily J member 1)
- PPP2R5D (protein phosphatase 2 regulatory subunit B'delta)
- PRKACA (protein kinase cAMP-activated catalytic subunit alpha)
- TANC2 (tetratricopeptide repeat, ankyrin repeat and coiled-coil containing 2)
